# SA-1919877

Organism: Homo sapiens
Source: Enrichr library LINCS L1000 Chem Pert Consensus Sigs
Set type: genes differentially expressed after treatment with a drug or compound
Resource: https://maayanlab.cloud/sigcom-lincs/#/Download

Up-regulated or higher (247):
A2M, ABCC3, ACP5, ACTA2, ACTG2, ADGRG1, ADGRG6, ADH1B, AGR2, AHNAK2, AKR1C1, AKR1C2, AKR1C3, ALCAM, ALDH1A1, ANKMY2, ANXA1, AOC3, AQP1, AQP3, ASAP3, ASB8, ASPN, ATP5F1D, ATP8B1,
AZGP1, BAX, BBX, BHMT, BMP4, C3, CA2, CARD10, CCDC28A, CCN2, CCNI, CD1A, CD1C, CDH6, CDK5RAP3, CFB, CFD, CHD9, CHKB, CHMP4A, CHRDL1, CHST15, CIRBP, CISD1, CKAP4,
CNDP2, CNN1, COL10A1, COL14A1, COL16A1, CPA3, CRIP1, CST1, CST4, CTSD, CTSH, CTSK, CX3CL1, CXCL14, CYP1B1, CYP27A1, DCN, DDIT3, DEGS1, DHX40, DIPK1A, DMBT1, DNMT1, DPP4, EFR3A,
EIF2AK1, EIF5A, ERBB2, EXPH5, FADS1, FAM8A1, FAXDC2, FBLN1, FBP1, FCER1A, FLRT3, FRZB, FXYD2, GAA, GALNT6, GDF15, GMPR, GOLGA8H, GPRASP1, GPX4, GSN, GTF2H3, HAUS2, HBD, HIP1R,
HMGCS1, HMGN3, HNMT, HOOK2, HOXA5, HOXB2, HPGD, HSPB8, ID4, IFI6, IFIT1, IFIT3, IFITM1, IL1R1, IRF9, ISG15, ISOC2, ITGBL1, JAM3, JCHAIN, JUP, KCNH2, KCTD14, KDM5D, KIT,
KRT2, LGALS3BP, LMO2, LMOD1, LPAR6, LTB, LTF, LXN, LY6E, LYZ, MAGED1, METRN, MGP, MINPP1, MLPH, MMP11, MMP7, MOAP1, MSMB, MX1, MX2, MYH11, MYLK, NBEA, NBR1,
NDNF, NELL2, NEU1, NFKB2, NIPSNAP1, NME3, NME4, NPDC1, NQO2, NUSAP1, OAS1, OLFM4, ORAI3, OXA1L, P4HTM, PCM1, PCOLCE, PDGFC, PDGFD, PDZK1IP1, PIP4K2C, PLN, POSTN, PPOX, PRDX2,
PTGIS, PYCARD, QPCT, QPRT, R3HDM2, RAB31, RAI2, RARRES2, REC8, RGCC, RGS5, RNASET2, RPS4Y1, SCGB1A1, SCGB2A2, SCNN1A, SCUBE2, SEPHS2, SERPINF1, SEZ6L2, SH3BGRL, SH3BP4, SLC47A1, SOCS1, SOX9,
SPON2, SRC, ST6GAL1, STARD7, SULT1C2, SYNE2, SYT1, TCF7, TCN1, TGFBR3, TGM2, TLE1, TM7SF2, TMC5, TMEM131, TMEM259, TMEM87A, TMT1A, TNFSF10, TOX3, TPM2, TPPP3, TPSAB1, TPSB2, TRIB2,
TRIM22, TRIM29, TRIM8, TSC22D3, TSPAN1, TSPAN8, TSPYL2, TXNDC9, TXNIP, UROD, VAMP8, VPS28, VWA5A, WFDC1, WFDC2, ZNF160, ZNF44, ZNF512B, ZNF586, ZNF652, ZNF91, ZSCAN18

Down-regulated or lower (243):
ABCB1, ACP1, ADAM9, ADGRE1, ADK, ADM, AIDA, AK4, AKAP11, ANXA3, APOBEC3A, AQP4, ARPC5, ARPP19, ATF3, B4GALT5, BAALC, BCAP29, BCHE, C1QBP, CCND2, CD34, CDC20, CEACAM7, CEP55,
CFP, CHN1, CKS2, CLCA4, CLDN7, CLDND1, CLIC2, COMMD10, CORO2B, COX17, CRCT1, CRNN, CTSB, CTSC, CXCL12, CXCL13, DCK, DHRS2, DIRAS3, DLG1, DNAJB4, DRC9, DSG3, EGLN1, ELL2,
ELP5, EMP1, EREG, ETNPPL, EXOSC8, F3, FABP1, FABP5, FBN2, FBXO11, FGF1, FJX1, FLI1, FOSL1, FOXG1, G3BP1, GABRA2, GABRE, GADD45A, GAS7, GBP1, GFAP, GGH, GLIPR1, GLS,
GPM6A, GPR37, GPR88, HAS2, HBEGF, HDGFL3, HILPDA, HLA-DQA1, HMOX1, HOMER3, HSBP1, HSP90AA1, HSPA13, HSPA6, ITGAE, ITM2A, JPT1, KBTBD11, KLF4, KRT13, KRT16, KRT6A, KRT6B, LGI1, LMO4,
LRIG1, LRRC2, LYPLA1, LYVE1, LZTS1, MAGEA1, MAGEA12, MAGEA3, MCTP1, MED21, MGAM, MMP8, MMP9, MOCS2, MRPS16, MRPS28, MRPS7, MT3, MYBPC1, MYH3, MYL2, MYOZ2, NAMPT, NDP, NDUFB6,
NEK3, NETO2, NOLC1, NOTCH2, NPC2, NRIP1, NRN1, NUP85, ODC1, PCDH17, PCK1, PCNA, PDE10A, PDE2A, PDPN, PEA15, PEG3, PFKFB3, PFN2, PGAM1, PHLDA1, PHLDA2, PI3, PKIA, PLA2G15,
PLAUR, PLOD2, PLP1, PLS3, PMP2, PNLIPRP2, POLR2K, POLR3G, POPDC3, PPFIA4, PRDX4, PRELID3B, PRPSAP1, PRSS3, PSD3, PTHLH, PTX3, RAB5IF, RAD23B, RALB, RANBP9, RFC3, RFC5, RHCG, RP2,
RUBCNL, S100A11, S100A12, S100A14, S100A8, S100A9, S100B, SACS, SATB2, SCG5, SELENOT, SELL, SERPINB2, SERPINE1, SERPINE2, SH3GL3, SH3TC1, SHROOM2, SIAH2, SLC26A3, SLC2A1, SLC2A3, SLC2A5, SLC39A14, SLN,
SMCO4, SPRR1B, SRPX2, SRSF1, SSX2IP, STAB1, STC2, STXBP3, TAC1, TBCB, TCL1A, TEX30, TFF3, TICAM1, TLR4, TMEM126B, TMEM230, TMEM38B, TMPRSS11E, TNFSF4, TNNT3, TP53BP2, TPM4, TSEN2, TSPAN5,
TSPAN6, TSPAN7, TTYH1, TUBB4A, UAP1, UBE3C, UBL3, UGT2B17, UPP1, VDAC1, VDAC2, VSIG4, WASF2, WT1, XPO7, ZEB2, ZNF185, ZNF22
